Set: bromperidol-7457
Species: Homo sapiens
Database: Harmonizome dataset CMAP Signatures of Differentially Expressed Genes for Small Molecules
Set type: small molecule perturbation
Association: gene-small molecule associations by differential expression of gene following small molecule perturbation
Measurement: gene expression by microarray

Increased expression (99):
TAF1 ZBED1 GM2A DST NOX5 FAM204A MVK B3GNT3 PTGES SCAPER TMEM63A BMP5 MIIP PPP2R5B ANP32A-IT1 RNF24 GDPD5 ASIC1 MAPK8IP1 GRSF1 H1-5 ETV6 SAT1 OGA TNFRSF25
C19orf73 ENTPD5 CRYBG2 LPIN1 GSTCD VEGFB OSGIN1 EFNB3 ZNF821 ATF3 ADORA1 RSL1D1 PLK4 MBNL2 SOCS6 OR7E47P CSF1R PIGQ NRSN2 POLH GCNT1 ZNF484 DIO2 SLC12A4 RSPH14
CBX7 PTP4A3 LRRC15 PLA2G3 PLXNB1 FGF4 KRT17 DNASE1L3 CD53 GPR137 RAB40C DDIT4 TRIM2 STIM1 LOC644450 MIA2 INHBA APOC1 MBOAT7 OLFML2B NMT1 ARHGAP45 RND2 TRPV6 HTR1E
PPIL2 ARTN CC2D1A CNTNAP2 TTC38 CELSR3 TAP2 MFAP3L BFSP1 KHSRP NF1 DSG3 NME5 RPL35A WSB1 NR6A1 IGFBP3 WDR25 CPT1A ALDH7A1 CST6 CNTN1 LLPH KCNN4

Decreased expression (97):
AEN ANKEF1 ANKRD36 ARHGAP11A ARHGEF26 ARHGEF5 ATP13A2 BTBD2 BTF3P12 C21orf91 C2CD2 CCDC88C CCN1 CDK3 CHML CHMP7 CIC CLUHP3 CNPY3 DCAF13 DEAF1 DGKE EEF2KMT EPHA2 FAAP100
FCHO1 FKBP10 FLVCR2 GALT GAREM1 GPR27 GRWD1 H2AC11 H4C6 HDAC4 HEMK2 HIRIP3 HRAS IFT22 IMPACT IPPK IRF2BP1 KDM5C KNTC1 LHPP LINC00339 LRRC61 MANBA MAP3K1 MAPKBP1
MEIS1 METTL25B MMP15 MSL1 MT1HL1 MTRF1 MUM1 MXD3 NALF2 NDRG4 NPL OPA3 PC PLA2G10 PLCG2 RANGRF RBL1 RFTN1 RPL23AP32 SIK1 SKA1 SLC16A6 SLC17A5 SLC27A5 SMARCAL1
SMPD2 SNRPC STAG3L1 STIMATE TAB1 THNSL1 TIMM22 TRAF5 TRAPPC14 TRIM52 TRNAU1AP TSPAN1 TSR2 TUBA3D UBIAD1 VPS39 XAB2 XPNPEP3 ZMAT5 ZNF701 ZNHIT2 ZW10
